ZNF181
Homo sapiens, CM4AI KOLF21J CRISPRi Gene Perturbation Atlas, Harmonizome

Up-regulated genes (254):
ADAT3 ADRA2A AIRIM ALDH3A1 ALG10B ANKRD1 ANKRD2 ANKRD30B AOAH APOD ARHGAP45 ARL4A ARSF ARSH ATP5F1B ATP5PO AWAT2 AXDND1 B3GALT5 B3GNT8 BAG3 BANF2 BBS5 BCAS1 BECN2
BLID BNC1 BRAP BTBD19 C8orf74 C9orf152 CACNG3 CACYBP CAVIN2 CCAR1 CCDC178 CCDC43 CCDC73 CCNA1 CCNO CDHR4 CDS1 CDSN CFAP45 CHD9NB CLPP CLTRN CREG2 CSDC2 CSNK2A3
CTRC CXCL2 CYB5R1 CYP2D6 CYP2F1 DCST1 DCTN6 DDI1 DEF8 DHX34 DNAH1 DPYSL5 DRD5 DUSP13B EBI3 EDEM1 EFCC1 EIF6 ELAVL4 ELOVL2 ENTPD1 ERVV-2 ESRRA EXOC3L4 FAM135B
FAM237A FAM9B FBXO38 FCER1G FMOD FREY1 FUT5 G6PC1 GARIN5B GATA4 GBX2 GC GJB3 GMFG GNA15 GOLGA8M GPT GRHL2 GRIA2 GRIFIN H2AC1 H2AJ H3C3 H4C15 HCRTR1
HCRTR2 HLF HPS6 HRG HSD17B3 IGFN1 IL12RB1 ISLR2 ITGAM KCNE1 KIF1A KLF9 KLK3 KLLN LCT LDHAL6A LGALS12 LGALS9 LHX8 LORICRIN LOX LRRC25 LST1 MAP3K7CL MDFIC2
MGARP MGAT4D MGME1 MIOX MLANA MMP3 MON1B MROH5 MSLN MSX1 MTCH1 MUC5B MUCL1 MYCT1 MYEOV MZT2B NCAM1 NEURL3 NHLRC1 NKD2 NME2 NWD2 NYAP2 OAZ3 OCIAD1
OR1L8 OR3A3 OR56B4 OR5V1 P2RX1 P2RY8 PAPOLA PCDHGB4 PERP PHF5A PHF8 PHOSPHO1 PHRF1 PKLR PLEKHG4B PLEKHM2 PLGLB1 PLN PNPLA1 POLR2G POLR2K POTEF PPP1R1A PRG4 PRKAA1
PRND PRSS50 PSMF1 PTK6 PTMA R3HDML RAB11FIP3 RAB27B RASL10A RBM23 RBM24 RHOA RNF167 ROPN1B RPL13 RPL18 RPS28 RSPH14 RTKN2 S100G SBDS SFRP2 SFXN2 SH3TC2 SHISAL2A
SIRPB2 SLC22A8 SLC22A9 SLC28A3 SLC2A2 SLC32A1 SLC9A3 SLC9C2 SLX1A SMIM45 SNTB2 SOHLH1 SPATA1 SPATA20 SPINT3 SPMIP7 SPOCD1 SPPL3 SPRR2F SSR3 SSX3 STOML3 STRC SULT1A3 SYTL4
TAS2R10 TEX19 TEX53 TFAP2A TLR5 TMEM121B TMEM270 TMEM50A TMPRSS6 TRIM7 UBA52 UQCRB UQCRH USP26 VMO1 VXN WNT7A XDH XPNPEP2 ZACN ZAN ZBED6 ZMYM4 ZNF285 ZNF426
ZNF492 ZNF575 ZNF804B ZNF84
